# ART5

Organism: Homo sapiens
Source: CM4AI KOLF21J CRISPRi Gene Perturbation Atlas, Harmonizome

Up-regulated genes (218):
ABCB11, ACKR2, ACTR3C, ACY3, ADRB1, AFM, ALOXE3, ANKRD13B, APOD, ARL14EPL, ART1, ASIC4, BDH2, BOD1, BTNL3, C17orf113, C19orf18, C8G, CALML5, CBFA2T2, CBY2, CCDC154, CCDC27, CDK5R2, CEP250,
CFAP58, CHMP4A, CHRDL2, CNGB1, COMP, COX6A2, CPB1, CT55, CXCL13, CYP2C9, DAPP1, DARS1, DHODH, DHX15, DLK1, DLL4, DMRTB1, DNAJC5B, DSG4, DSPP, DUSP10, DZIP1, ECEL1, EPHX4, EREG,
ESPNL, EXTL1, FASTK, FBXL8, FHIP2B, FOXG1, FOXN4, FOXR1, FOXS1, FXYD2, G3BP1, GAST, GH2, GLUD2, GMNC, GOLGA6B, GOLGA8J, GOLGA8S, GPBAR1, GPR149, GPR68, GRIFIN, GRIN2C, GSK3A, H2BW2,
H3C13, H4C14, HBA2, HES6, HIC1, HLTF, HMGCS2, HORMAD1, HSD17B7, HTRA3, IL1RAPL1, IL20, IL26, IL40, IP6K3, IRX4, ITGA8, KCNA7, KCNH2, KCNK9, KL, KLF1, KLHL14, KMT2A, KRT23,
KRT3, KRTAP10-6, LAMP3, LCN10, LIAS, LIPI, LRG1, LRIF1, LURAP1L, MAGED4, MMP10, MNX1, MRC1, MYOZ2, NDC80, NOTCH2NLR, NPIPB8, ODAPH, OR52N4, ORC1, OSR1, PATE2, PCDHB11, PCDHGB5, PDCD1,
PHACTR3, PLAAT4, PLCH2, PNMA5, PODNL1, POLD4, PRB4, PRKAG3, PROM2, PRR20G, PRSS55, PRXL2A, PTGFR, PTK6, PTPN5, QNG1, RASSF6, RBM20, RBM24, RBM7, RBP4, RCL1, RGCC, RGPD4, RGS8,
RHAG, RHOJ, RNASE13, RNASE6, RNF185, RNGTT, RORC, RSPH6A, RSPO3, S100A1, SCGN, SEC14L3, SELE, SEMA3G, SEPTIN3, SERPINB4, SIDT1, SIGLEC7, SLC16A10, SLC16A5, SLC25A52, SLC28A2, SLC35B4, SLC36A3, SLC38A3,
SLC39A11, SLC6A17, SLC6A2, SLCO1A2, SLCO1B3, SMIM31, SMLR1, SMO, SPAG8, SPDEF, SPI1, SPMIP11, SPRR2F, SSTR3, STOML2, STX11, STX19, TBK1, THBS3, TIMD4, TLL2, TLR6, TMCO5A, TMEM150C, TMEM212,
TMIGD3, TNFRSF13B, TPPP2, TPTE, TRPC4AP, TUBB1, TYROBP, WDFY4, WDR93, XCL1, XKRX, ZAP70, ZNF222, ZNF254, ZNF467, ZNF492, ZNF529, ZNF624
